Screen: Decreased resistance to drug in CH12F3, Daunorubicin 31.6 nM
Species: Mus musculus
Database: BioGRID ORCS
Description: The authors combined chemical screens using 36 DNA-damaging compounds with targeted CRISPR knockout screens focused on 414 DNA repair genes in the mouse CH12F3 lymphoma cell line.
Cells: CH12F3 (Lymphoma Cell Line)
Setup: Drug Exposure, 12 Days, Daunorubicin 31.6 nM
Phenotype: response to chemicals
Library: CRISPRn targeted mouse library (Liu, 2020) (CRISPRn, knockout, Cas9)
Format: Pool, negative selection
Genes scored: 566
Analysis: MaGeCK
Hit criterion: Score.1 (p-Value) < 0.05 AND Score.2 (FDR) < 0.05
Study: Liu X (2020), PMID 32355287

Hits (52):
- Pole2 (polymerase (DNA directed), epsilon 2 (p59 subunit)): p-Value 4.96e-06
- Xrcc6 (X-ray repair cross complementing 6): p-Value 4.96e-06
- Lig4 (ligase IV, DNA, ATP-dependent): p-Value 4.96e-06
- Xrcc5 (X-ray repair complementing 5): p-Value 4.96e-06
- Polq (polymerase (DNA directed), theta): p-Value 4.96e-06
- Abraxas1 (BRCA1 A complex subunit): p-Value 4.96e-06
- Exo1 (exonuclease 1): p-Value 2.48e-05
- Ruvbl1 (RuvB-like AAA ATPase 1): p-Value 2.48e-05
- Mdc1 (mediator of DNA damage checkpoint 1): p-Value 3.47e-05
- Fancm (Fanconi anemia, complementation group M): p-Value 4.47e-05
- Trim28 (tripartite motif-containing 28): p-Value 6.45e-05
- Faap100 (Fanconi anemia core complex associated protein 100): p-Value 6.45e-05
- Ddx11 (DEAD/H box helicase 11): p-Value 8.44e-05
- Prkdc (protein kinase, DNA activated, catalytic polypeptide): p-Value 9.43e-05
- Poll (polymerase (DNA directed), lambda): p-Value 0.000174
- Mad2l2 (MAD2 mitotic arrest deficient-like 2): p-Value 0.000184
- Nhej1 (non-homologous end joining factor 1): p-Value 0.000194
- Ercc6l2 (excision repair cross-complementing rodent repair deficiency, complementation group 6 like 2): p-Value 0.000203
- Rfwd3 (ring finger and WD repeat domain 3): p-Value 0.000213
- Esco2 (establishment of sister chromatid cohesion N-acetyltransferase 2): p-Value 0.000263
- Smc3 (structural maintenance of chromosomes 3): p-Value 0.000293
- Rtel1 (regulator of telomere elongation helicase 1): p-Value 0.000303
- Baz1b (bromodomain adjacent to zinc finger domain, 1B): p-Value 0.000313
- Rad51 (RAD51 recombinase): p-Value 0.000352
- Pcna (proliferating cell nuclear antigen): p-Value 0.000402
- Ppp4c (protein phosphatase 4, catalytic subunit): p-Value 0.000412
- Brcc3 (BRCA1/BRCA2-containing complex, subunit 3): p-Value 0.000432
- Fzr1 (fizzy and cell division cycle 20 related 1): p-Value 0.000432
- Polg2 (polymerase (DNA directed), gamma 2, accessory subunit): p-Value 0.000432
- Pola1 (polymerase (DNA directed), alpha 1): p-Value 0.000442
- Rad54l (RAD54 like (S. cerevisiae)): p-Value 0.000442
- Cdca5 (cell division cycle associated 5): p-Value 0.000471
- Fancg (Fanconi anemia, complementation group G): p-Value 0.000541
- Babam2 (BRISC and BRCA1 A complex member 2): p-Value 0.00062
- Babam1 (BRISC and BRCA1 A complex member 1): p-Value 0.000779
- Rpl13a (ribosomal protein L13A): p-Value 0.000779
- Fancb (Fanconi anemia, complementation group B): p-Value 0.000779
- Helq (helicase, POLQ-like): p-Value 0.000878
- Supt6 (SPT6, histone chaperone and transcription elongation factor): p-Value 0.00107
- Uimc1 (ubiquitin interaction motif containing 1): p-Value 0.00138
- Cdc45 (cell division cycle 45): p-Value 0.00159
- Fancf (Fanconi anemia, complementation group F): p-Value 0.00168
- Xrcc4 (X-ray repair complementing 4): p-Value 0.00193
- Trrap (transformation/transcription domain-associated protein): p-Value 0.00216
- Sem1 (SEM1, 26S proteasome complex subunit): p-Value 0.00231
- Swi5 (SWI5 recombination repair homolog (yeast)): p-Value 0.00316
- Fanci (Fanconi anemia, complementation group I): p-Value 0.00316
- Ptbp1 (polypyrimidine tract binding protein 1): p-Value 0.00338
- Pold1 (polymerase (DNA directed), delta 1, catalytic subunit): p-Value 0.0035
- Hmgb1 (high mobility group box 1): p-Value 0.00354
- Vcp (valosin containing protein): p-Value 0.0038
- Apex2 (apurinic/apyrimidinic endonuclease 2): p-Value 0.00408
